Set: CPD001 PC3 24H-colchicine-10.0
Species: Homo sapiens
Database: Enrichr library LINCS L1000 Chem Pert
Set type: genes differentially expressed after treatment with a drug or compound
Resource: https://clue.io/

Up-regulated or higher (67):
VAV3, EPOR, NPAS2, WASHC3, COX7C, LST1, ARIH1, APOC4, FGA, RTN3, BCAT2, ACKR4, NOX5, APBA1, CCL18, DPM2, APOE, ITGB3, CYB5B, PNLIPRP2, AKAP13, NR3C2, PCK2, NOX4, ATXN10,
ELK1, PMP22, MAU2, ITGB3BP, OGFOD1, CROCC, C6orf62, EPS8, GTF2H2B, P2RY2, NPBWR2, HOMER2, DRAM1, DCT, ANK1, TCF20, CASP1, NR2F6, GAPDH, PMPCA, CCDC25, RASGRF1, DKFZP434A062, MAP4K5, IL6ST,
CALU, ADAMTS8, CXCL9, PHKB, GOLGB1, XK, EMC7, ST3GAL6, LMO4, CPA1, EHD1, CREB1, RARB, ARID1A, DMWD, H2AC11, ANXA11

Down-regulated or lower (26):
- KCNA2 (potassium voltage-gated channel subfamily A member 2)
- ITGB5 (integrin subunit beta 5)
- IER3IP1 (immediate early response 3 interacting protein 1)
- BABAM2 (BRISC and BRCA1 A complex member 2)
- RECK (reversion inducing cysteine rich protein with kazal motifs)
- NCK2 (NCK adaptor protein 2)
- ASAP2 (ArfGAP with SH3 domain, ankyrin repeat and PH domain 2)
- IL22RA1 (interleukin 22 receptor subunit alpha 1)
- ASS1 (argininosuccinate synthase 1)
- WSB1 (WD repeat and SOCS box containing 1)
- NPRL2 (NPR2 like, GATOR1 complex subunit)
- KLK13 (kallikrein related peptidase 13)
- DUSP3 (dual specificity phosphatase 3)
- PCBD1 (pterin-4 alpha-carbinolamine dehydratase 1)
- ZWILCH (zwilch kinetochore protein)
- PCLAF (PCNA clamp associated factor)
- IKBKE (inhibitor of nuclear factor kappa B kinase subunit epsilon)
- FBXO11 (F-box protein 11)
- FOLH1 (folate hydrolase 1)
- ATF4 (activating transcription factor 4)
- TGFBR2 (transforming growth factor beta receptor 2)
- ST8SIA3 (ST8 alpha-N-acetyl-neuraminide alpha-2,8-sialyltransferase 3)
- NFIB (nuclear factor I B)
- PHC1 (polyhomeotic homolog 1)
- ALDH1A3 (aldehyde dehydrogenase 1 family member A3)
- LSR (lipolysis stimulated lipoprotein receptor)
